Increased/decreased protein abundance (TDH3 (YGR192C)) in BY4741
Saccharomyces cerevisiae, BioGRID ORCS

Authors screened for genes whose perturbation by a cytosine base editor resulted in modified abundance of a GFP tagged reporter protein (TDH3 (YGR192C))|Authors used FACS to isolate cell populations which very high or very low GFP.|Genes with a significant  negative logfold change show high abundance in low GFP populations compared to high GFP populations suggesting perturbation of the gene results in decreased abundance of the tagged gene.|Genes with a signigicant positive logfold change show high abundance in high GFP populations compared to low GFP populations suggesting perturbation of the hit gene results in increased abundance of the  tagged gene.

Cells: BY4741 (Saccharomyces cerevisiae)
Setup: Timecourse, 9 Hours
Phenotype: protein/peptide accumulation
Library: Yeast Editing Library (Kruglyak, 2022) (Cytosine Base Editing-Mediated Gene Perturbation, perturbation, BE3)
Format: Pool, phenotype screen
Genes scored: 4453
Analysis: Log2 Fold Change (L2FC)
Hit criterion: Score.2 (q-Value) < 0.05
Study: Schubert OT (2022), PMID 36326816

Hits (94):
- YDR341C (arginine--tRNA ligase): Log2FC -2.63
- FAL1 (ATP-dependent RNA helicase FAL1): Log2FC -2.16
- ARB1 (ATP-binding cassette family ATPase ARB1): Log2FC -1.88
- ROK1 (RNA-dependent ATPase ROK1): Log2FC -1.87
- TRM5 (tRNA (guanine) methyltransferase): Log2FC -1.83
- RCL1 (rRNA-processing endoribonuclease): Log2FC -1.8
- RIA1 (GTPase RIA1): Log2FC -1.72
- RTP1 (Rtp1p): Log2FC -1.7
- KRR1 (ribosome biosynthesis protein KRR1): Log2FC -1.64
- HTS1 (histidine--tRNA ligase): Log2FC -1.63
- SRB5 (Srb5p): Log2FC -1.62
- RSC3 (Rsc3p): Log2FC -1.59
- ERG20 (bifunctional (2E,6E)-farnesyl diphosphate synthase/dimethylallyltranstransferase): Log2FC -1.54
- DHR2 (RNA helicase): Log2FC -1.53
- NUP170 (Nup170p): Log2FC -1.52
- DBP2 (DEAD-box ATP-dependent RNA helicase DBP2): Log2FC -1.5
- CDC43 (protein geranylgeranyltransferase type I subunit CDC43): Log2FC -1.49
- RPS7A (40S ribosomal protein eS7 RPS7A): Log2FC -1.49
- BUD23 (18S rRNA (guanine1575-N7)-methyltransferase): Log2FC -1.44
- CYS4 (cystathionine beta-synthase CYS4): Log2FC -1.43
- DIM1 (putative dimethyladenosine transferase): Log2FC -1.43
- DBP7 (putative ATP-dependent RNA helicase): Log2FC -1.37
- STT4 (1-phosphatidylinositol 4-kinase STT4): Log2FC -1.37
- PXR1 (telomerase inhibitor): Log2FC -1.31
- REB1 (DNA-binding protein REB1): Log2FC -1.29
- IWR1 (Iwr1p): Log2FC -1.28
- ADO1 (adenosine kinase): Log2FC -1.28
- ALA1 (alanine--tRNA ligase): Log2FC -1.27
- PRP43 (DEAH-box ATP-dependent RNA helicase PRP43): Log2FC -1.24
- DBP9 (ATP-dependent DNA/RNA helicase): Log2FC -1.23
- UBX2 (Ubx2p): Log2FC -1.23
- LCB2 (serine C-palmitoyltransferase LCB2): Log2FC -1.22
- TRL1 (tRNA ligase): Log2FC -1.22
- ILS1 (isoleucine--tRNA ligase ILS1): Log2FC -1.19
- HCA4 (RNA-dependent ATPase HCA4): Log2FC -1.19
- POP1 (ribonuclease P/MRP protein subunit POP1): Log2FC -1.19
- CDC1 (putative lipid phosphatase CDC1): Log2FC -1.18
- TRM112 (RNA methylation protein TRM112): Log2FC -1.18
- ILV3 (dihydroxy-acid dehydratase ILV3): Log2FC -1.17
- HAS1 (ATP-dependent RNA helicase HAS1): Log2FC -1.17
- CYS3 (cystathionine gamma-lyase CYS3): Log2FC -1.15
- SPB4 (ATP-dependent RNA helicase SPB4): Log2FC -1.14
- RRB1 (ribosome biosynthesis protein RRB1): Log2FC -1.14
- DBP6 (putative ATP-dependent RNA helicase DBP6): Log2FC -1.13
- ACC1 (acetyl-CoA carboxylase ACC1): Log2FC -1.12
- VAS1 (valine--tRNA ligase): Log2FC -1.09
- CRS1 (cysteine--tRNA ligase): Log2FC -1.09
- MRD1 (RNA-binding ribosome biosynthesis protein MRD1): Log2FC -1.09
- ILV2 (acetolactate synthase catalytic subunit): Log2FC -1.08
- SEN15 (Sen15p): Log2FC -1.07
- ECM16 (ATP-dependent RNA helicase ECM16): Log2FC -1.06
- TIF34 (translation initiation factor eIF3 subunit i): Log2FC -1.05
- SUA7 (transcription factor SUA7): Log2FC -1.04
- NEW1 (New1p): Log2FC -1.01
- EFR3 (Efr3p): Log2FC -0.98
- FUN12 (translation initiation factor eIF5B): Log2FC -0.95
- TAD3 (Tad3p): Log2FC -0.94
- RPA49 (DNA-directed RNA polymerase I subunit RPA49): Log2FC -0.9
- TIF5 (translation initiation factor eIF5): Log2FC -0.89
- POP7 (ribonuclease P/MRP protein subunit POP7): Log2FC -0.87
- UTP4 (small subunit rRNA maturation protein UTP4): Log2FC -0.85
- ERG25 (methylsterol monooxygenase): Log2FC -0.81
- DIP2 (snoRNA-binding rRNA-processing protein DIP2): Log2FC -0.81
- NAN1 (Nan1p): Log2FC -0.81
- SAH1 (adenosylhomocysteinase): Log2FC -0.8
- FAB1 (1-phosphatidylinositol-3-phosphate 5-kinase): Log2FC -0.8
- NOP1 (rRNA methyltransferase NOP1): Log2FC -0.78
- BUD32 (serine/threonine protein kinase BUD32): Log2FC -0.75
- PRS1 (ribose phosphate diphosphokinase subunit PRS1): Log2FC -0.75
- RAP1 (DNA-binding transcription factor RAP1): Log2FC -0.74
- TRR1 (thioredoxin-disulfide reductase TRR1): Log2FC -0.72
- RCI37 (Rci37p): Log2FC -0.58
- MSD1 (aspartate--tRNA ligase MSD1): Log2FC 0.63
- UBC4 (E2 ubiquitin-conjugating protein UBC4): Log2FC 0.69
- HEM3 (hydroxymethylbilane synthase): Log2FC 0.72
- URA4 (dihydroorotase): Log2FC 0.79
- ARO2 (bifunctional chorismate synthase/riboflavin reductase): Log2FC 0.8
- SAP155 (Sap155p): Log2FC 0.84
- SSP120 (nucleobindin SSP120): Log2FC 0.84
- CDC19 (pyruvate kinase CDC19): Log2FC 0.85
- ARO1 (pentafunctional protein ARO1p): Log2FC 0.85
- GPM1 (phosphoglycerate mutase GPM1): Log2FC 0.91
- TPI1 (triose-phosphate isomerase TPI1): Log2FC 0.96
- IRA2 (Ras GTPase activating protein IRA2): Log2FC 0.99
- FBA1 (fructose-bisphosphate aldolase FBA1): Log2FC 1.01
- SHR5 (Shr5p): Log2FC 1.03
- TIM23 (protein transporter TIM23): Log2FC 1.12
- PFK2 (6-phosphofructokinase subunit beta): Log2FC 1.15
- ADK1 (adenylate kinase ADK1): Log2FC 1.18
- SIT4 (type 2A-related serine/threonine-protein phosphatase SIT4): Log2FC 1.2
- GPP1 (glycerol-1-phosphatase GPP1): Log2FC 1.37
- HEM1 (5-aminolevulinate synthase): Log2FC 1.44
- ADH1 (alcohol dehydrogenase ADH1): Log2FC 1.5
- QNS1 (glutamine-dependent NAD(+) synthetase): Log2FC 1.67
